Cell-essential genes in a CDH1 KO mutant background in HEK293-A, Mutation: CDH1 (ETG999) KO
Homo sapiens, BioGRID ORCS

Authors screened for genes essential in an CDH1 knock-out HEK293A cell line

Cells: HEK293-A (Embryonic Kidney Cell Line)
Setup: Timecourse, 21 Days, Mutation: CDH1 (ETG999) KO
Phenotype: cell proliferation
Library: Toronto Knockout version 3 (TKOv3) (CRISPRn, knockout, Cas9)
Format: Pool, negative selection
Genes scored: 18053
Analysis: BAGEL
Study: Feng X (2022), PMID 35559673

Hits (2075):
RPL14, POLR2L, PSMB7, HNRNPK, TRAIP, POLR3H, RACK1, BUB3, NUP50, DDX46, TUBB, HSPA5, SF3B3, PRPF38A, EIF3F, ALDOA, NUP93, GPN3, PRMT5, DBR1, RPL11, DDX11, RRM1, CCT3, CDK1,
RPSA, TONSL, PSMC6, DDX55, EIF3A, SMU1, PSMC1, ATP2A2, NUDT21, RPL12, RAN, NSMCE3, ACTR2, PES1, TPT1, ABCE1, NLE1, NAA25, RNMT, MTG2, RPLP0, UTP4, PSMG3, TBCA, SSU72,
LRR1, RPS11, LONP1, YARS1, ELOB, SF3B4, NVL, RCL1, NAA38, TXNL4A, CDK7, EXOSC4, INTS11, PSMB2, PLK1, LSM2, HSPA9, GUK1, RUVBL1, VARS2, KTI12, WDR1, PSMD4, XPO1, EIF3E,
CCT6A, ATP5F1A, ALG2, PDAP1, ISG20L2, IMP3, SRP19, WDR82, SS18L2, PSMA6, EXOSC7, NUP85, CENPN, PSMD2, DHX9, QRSL1, RNGTT, DHX37, ANAPC2, POP5, EIF3D, ATP6V0C, DHX15, PSMB4, TCP1,
WDR43, DOLK, RPL10A, VARS1, PCNA, PRPF38B, CENPW, PSMC5, SNRPD1, RANGAP1, GRPEL1, ACTR10, CDT1, CCT2, DHPS, PTPN23, KPNB1, SF3B1, SETD1A, RBM17, BANF1, WEE1, PNN, SART3, CPSF4,
POLR2C, CCT7, PPP4C, GEMIN8, NOC4L, NIP7, WDR77, NXF1, MARS2, WDR33, NXT1, RBBP4, RPS5, SF3A3, MAD2L2, RPS3, RPL35, SLC7A6OS, PRPF8, RPL8, SARS1, ACTR1A, MRPL28, EIF2S3, NDC80,
CDCA5, NEDD1, BUD31, PMPCA, CIAO2B, TNPO1, PRPF3, SNW1, RPL38, EXOSC5, MPHOSPH10, RPP30, DYNC1I2, HEATR1, THOC2, EIF3G, NOB1, RFC3, CDC123, GEMIN7, DTL, PPP6C, PFN1, RPP21, EIF3I,
RBM25, RERE, RPL18, RAD9A, CFL1, INTS9, NOL6, PRMT1, PSMA3, GET3, TOP2A, MTPAP, CPSF1, ATP5F1B, PSMA4, MRPL15, SPOUT1, ALG1, SUGT1, SMC3, CSTF1, NUP205, EEF1A1, PSMA5, IBA57,
EIF2S1, POLR2B, MRPL57, RMP24, MED18, PRPF4, NUTF2, GPN1, DAP3, POLR1B, PSMB5, TWNK, RPL27A, TACC3, GET1, TLK2, MRPL53, NOP16, GPS1, NUP133, PDCD11, PSMD12, NOP58, LSM7, FXN,
POLR1A, RBBP5, MOCS3, SF3A2, THOC3, CCT4, PSMA2, SYMPK, LARS2, HNRNPU, EIF2B1, SLC35B1, ETF1, WDR74, DUT, HEMK2, THOC7, POLR3A, MTOR, DSCC1, CHORDC1, TPX2, EIF3B, ATP6V1A, CDC16,
NGDN, RUVBL2, DKC1, ELP6, CDC6, NELFB, PCBP1, CCT5, POLR3B, DHDDS, CEBPZ, TUBGCP4, TRIT1, IPO13, HGS, TSEN54, COPS5, ANAPC4, CCT8, SRBD1, PHB2, RPA1, SNU13, SKA1, TSR1,
SRSF1, RPL28, CSE1L, POLG2, PTPMT1, FTSJ3, ZNF407, QARS1, COPA, ATP5F1D, NAA10, CENPC, MRPS14, ATP5PO, PPIL4, NAA50, HAUS3, OIP5, NUDC, RPL7, CDCA8, DNAAF10, ELL, PTPA, PARS2,
RPS23, TOMM22, ERH, ZNHIT2, ENO1, DDX49, RFC5, KNTC1, RAD51D, ILF2, UBE2I, RPS2, MARS1, DDX23, STRAP, TIMELESS, NOP2, RTEL1, EIF2B5, NUP153, SBDS, CENPM, RPL4, RPL18A, SF1,
RPP25L, DDX24, TEDC1, UTP20, ORC6, ATP6V1B2, TSFM, OGT, SAE1, DNLZ, KARS1, SMNDC1, GMPPB, DDX39B, TARS2, CSNK2B, GPN2, POLR2G, NAE1, AARS1, RPL3, FBL, URB1, NAA30, PSMD14,
EIF4A1, PPP1CB, EXOSC8, SRP14, DDX59, CCNA2, XPO5, MEPCE, SDE2, MRPS11, LTO1, RPA2, GNL3, RACGAP1, RPS14, HINFP, SEM1, EEF2, RARS2, RPL30, PWP2, PSMD7, RIOK2, NUF2, EXOSC2,
SNUPN, RPS15A, CIAO3, MED14, RAD51B, SNRPA1, UTP15, SKA2, HSPA14, EFTUD2, ELP5, TRMT112, TRMT5, RPS9, AURKAIP1, EIF4A3, EFL1, MRPS18B, DRD5, NHP2, POP7, RAD51, RNPS1, DDOST, NOP9,
GTF2A2, CTU2, POLD3, GARS1, FAU, SRSF3, MRPL13, COPS6, ERCC2, INTS3, PPA1, METTL3, EXOSC6, RPS25, SUPT16H, RRP9, THAP1, DDX10, SRSF11, POLR2D, SRP9, NARS1, RPL31, DDX21, U2AF1,
DLST, SKA3, PSMB1, EXOSC3, KPNA2, TRAPPC11, XRN1, RABGGTB, RPL23, CDC27, AFG2B, ALYREF, DIPK1B, PPP1R8, METTL1, MSTO1, CHTF8, CHEK1, UTP3, MTREX, LSM3, EEF1G, PUF60, CDC73, MRPL45,
SUPV3L1, MIPEP, KIF23, RAE1, SNRPB, RFC2, RTCB, RAD21, TBCE, ZZZ3, DYNLRB1, YTHDF2, CENPO, DCTN5, CDK11A, PSTK, UTP6, ANAPC11, KATNB1, SUPT6H, IARS1, KIF2A, MFAP1, NOL9, SNRNP200,
NIPBL, CFAP298, DIS3, MCM5, POLR2E, WARS2, DDX51, VPS29, HAUS4, PDPK1, RPL13, TEN1, XRCC6, RPS16, CDIPT, NCAPD2, TPI1, FARSB, MAU2, KIF11, COPS8, DPAGT1, TTC27, STAG2, DCTN2,
MAK16, THG1L, CENPT, XRCC5, RPL27, DAD1, UAP1L1, GEMIN5, WAPL, RPF2, BUB1B, RAD17, LIN52, CENATAC, CDC23, PSMA7, CCNK, NCBP1, CDC5L, ZBTB11, LAGE3, COX7C, FBRS, RPS13, SAP18,
MIS18BP1, UBE2C, WDR12, POLR2F, MNAT1, RAD1, SMG5, ECD, DDB1, KAT8, RPS19, LCN8, MCM2, MCM3AP, DDX41, CARM1, RPS19BP1, TFAM, TELO2, VMP1, TEX10, TFB2M, RPN1, COASY, CDC40,
SF3B5, CHAF1B, MRPL41, SSRP1, PDCD2, SNRPD2, ESPL1, RPL36, HUS1, ELP3, HDAC8, RANBP2, CPSF3, ZSWIM8, EFNA3, TAF6, YJU2, DNAJA3, NUP214, MRPS24, FDXR, CDK9, GLRX5, VCP, PDE12,
CNOT3, NFATC2IP, EIF3H, VIRMA, TRAPPC1, UBR4, SEC63, CTCF, URB2, ADSL, SYS1, WDR25, NUP188, DDX6, PSMD1, UBA3, POLR3C, CDC26, MST1, RPLP1, PRPF19, NDOR1, COX5A, TAF1C, ZNF207,
RAC1, MCM6, SAMM50, RIC8A, PRPF40A, TAF7, CMPK1, NSMCE1, BCCIP, RPP14, SMG7, PSMC2, SNRNP27, UBA52, BRF1, CDC7, MRPS12, ARL2, NRF1, TBL3, TIMM10, HSD17B10, EXOSC1, SMC4, COPS2,
TDG, WBP11, PSMD6, LARS1, CIT, SEC16A, PRIM1, PSMD13, HIRA, BRD8, DDX3X, TAF12, GTPBP4, DNAJC17, ARMC7, NUDT17, TRAPPC3, UBE2M, ARCN1, HAUS8, UBR5, RPAP1, RRS1, RBM39, HNRNPL,
NOL10, GAPDH, SPC25, WBP1, GLE1, UBA1, PLK4, TUBE1, TUT1, EIF3M, DDX54, ZNF574, ACKR5, GINS2, MRPS34, DPH5, INTS8, TRMT61A, TRIM37, YEATS4, MRPL38, ATP6V0B, RPS18, XRCC3, MCM4,
PSMA1, PPP1R11, AAMP, PSMC3, ACTR3, SUPT4H1, GTF3C5, NAA35, LAS1L, NELFA, LCN6, XRCC2, DNTTIP2, PPP1R2, LCN10, SHQ1, PREB, ELP4, NOP56, KIF18A, ANAPC5, NOC2L, MRM2, SLC34A3, NDUFAB1,
ACTL6A, TIMM44, SNRNP40, RPA3, TBCB, FANCD2, KIF20A, ATXN7L3, UTP23, SNRNP35, MASTL, HYPK, RABGGTA, UTP11, C1QBP, RPS8, DR1, SPEN, RPL10, DDX47, EIF4E, TEFM, POLD2, USP39, DHX33,
PALB2, AURKB, TICRR, RCC1, RMI1, POLR2H, SNAPC4, OTUD5, PPP2R3C, PSMD3, PTCD3, CBLL1, MRPS16, XRN2, CUL1, PKMYT1, FANCC, ZPR1, HSF1, RPLP2, MRPL21, GGPS1, DOHH, NPLOC4, CENPK,
SGF29, CPSF6, IPO9, TAF10, RRP1, EIF5, LUC7L3, CDC37, RCC1L, PNPT1, AQR, CDK12, PCBP2, MRPS21, POLE2, TRNAU1AP, CTC1, COPS3, PHAX, TAF13, CTNNBL1, DDN, SMS, CASC3, PDRG1,
YARS2, THAP12, TUBD1, TLN1, MRPL12, DDX20, CFAP20, WDHD1, MRPL44, PMPCB, DPP7, CDC20, KRR1, FANCA, CHMP5, AFG3L2, MRPL39, DYNC1LI1, PPIL2, UQCRH, CFDP1, BAP1, LCN15, TRAPPC4, DSN1,
PMF1, TUBGCP3, CPSF2, TBP, CDC45, VPS72, PDE4DIP, CLNS1A, YY1, WDR18, PFDN2, MED11, CKAP5, PLRG1, TIMM23, LTV1, CHAF1A, EIF5B, MYC, LSG1, CIAO1, PSMD11, KIN, WDR5, XTBD1,
TARDBP, ANAPC1, NUP88, SMARCD1, INTS4, NUS1, SERBP1, NAA20, VAC14, HAUS5, NSUN4, CRCP, SF3A1, RANBP1, GFER, HDAC3, TDP2, NUBP1, ATP6V1D, LSM6, NCAPG, BYSL, IGF1R, INHBE, MEAF6,
FARSA, FEN1, RFT1, DDI2, PIAS4, RPP38, ZFX, ZBTB17, SOD1, SLC22A31, DMAP1, MAT2A, KDM2A, AHCY, LSM10, MRPS35, PCID2, TIMM13, RBM48, PLS3, COPE, GINS3, EIF6, EXOSC10, MRPL37,
PRPF39, IMP4, MED30, GTPBP10, CTDP1, RRN3, RRM2, SBNO1, SLC39A5, MRPL47, NEDD8, MRPL35, ZC3H18, EEFSEC, ANKLE2, MCMBP, EMC1, TIPRL, MRPL34, NAT10, EXOSC9, VMA22, RPS29, POLE, ANKRD49,
CCNH, CENPA, WDR75, MRPL10, PFDN6, PTBP1, ATP6V1F, VPS28, GTF2H3, GNL2, FNTB, TMA16, TSLIG1, ABT1, MED8, YTHDC1, MED20, RABL6, MRPL33, BUB1, RBBP6, SMC1A, GNB1L, VPS25, EIF3J,
RPUSD4, ELP2, PSMB3, PARN, BHLHA15, NUFIP1, SRF, DDX18, UBE2T, CENPP, USP5, RFC4, CDC42, CAPZB, COPB2, RBM14, NAA15, FARS2, UQCRFS1, RFWD3, DDX19A, NACC2, CSTF3, TRIAP1, RPL34,
ORC2, TAF3, PABPN1, CARD9, NOLC1, NCF1, WDR24, WDR70, INPP5E, CIAPIN1, TFB1M, DYNC1H1, PAIP1, EARS2, PELO, SETDB1, SEC61A1, PPP1R12A, ACTR6, PPP2R1A, CMTR1, EIF2B2, ZFC3H1, RPL19, ILF3,
AURKA, NACA, RMP64, TBCC, FCGR1A, SMC5, RNF40, TUBG1, NOL11, NDUFB7, BUD23, GTPBP8, APOLD1, SINHCAF, ITGB7, TANGO6, DRC2, NDUFB10, MORN3, ORC3, HSCB, UBTF, IPO11, PKM, TRAF2,
MCRS1, MRPL4, DPH7, EIF1AD, CARS2, ELP1, ATL2, SART1, LYRM4, CACTIN, MRPL50, PRKAG1, TPR, TUFM, FAAP100, DEXI, MRPS18A, MECR, RPRD2, TSEN2, GTF3C3, TTC4, CDK2, GCSH, YRDC,
DCTN3, UQCRC1, SKIC8, SRRT, RRP7A, EIF1AX, ERCC3, SLC18A3, NDUFA13, DHX8, SETD1B, DDX56, PGS1, CLTC, HJURP, POLR1C, MED23, ARPC4, COA7, TOE1, HAUS1, SEPSECS, POLR1E, HYOU1, MON1A,
UROD, GTF2H4, FANCF, AHCTF1, ERCC6L, NUP58, DIABLO, GTF2E2, MRPL11, PAQR4, TERF2, MMS19, VHL, ENSA, PRUNE1, PSMG4, DGCR8, C2CD4D, PSMG1, IPO7, PRELID1, HAUS6, SETD2, RPIA, NUDCD3,
NCAPH, PHF5A, DPY30, SRSF7, U2AF2, TOP3A, CCNB1, PPP2CA, SMG1, TAF5, ASH2L, NMD3, HJV, STAC3, ATP6V0D1, CDCA3, CENPX, GALNT6, OGDH, SDAD1, DCAF13, PCF11, AFG2A, WARS1, EIF2S2,
NCBP2, AIFM1, ROMO1, EIF4B, TEKT4, EP400P1, CCDC137, CTDNEP1, TNFRSF12A, BOP1, ABCC6, PRORP, POFUT4, UPF2, PNO1, MAGOH, PDCL, TMEM79, DARS2, NCAPG2, PYM1, SPC24, NR0B2, EWSR1, VPS37A,
ENTR1, TRRAP, BRD2, RAB25, GOSR2, MSRB1, KNL1, ZDHHC18, UBAP2L, PFDN1, CTR9, RNF168, KIF14, GTF2B, FAIM2, MRPL51, MRPS2, GFI1B, SPCS2, TAF11, C1D, TRMT6, ZNF236, TEDC2, SKP1,
CHCHD1, RPL5, SYT11, RPL32, CHD1, HARS1, EIF2B3, SGO1, TINF2, CLP1, FCF1, EXOC3, CCDC86, MRPL24, DCTN6, TOMM70, MRPL2, LCNL1, FLYWCH1, MCM10, PELP1, LMNB1, GTF2A1, BRF2, ATR,
C8G, NOM1, ACTR8, RBM22, LARP4, VOPP1, ENTPD2, THOC5, NSL1, GSPT1, UTP25, NASP, LCN1, TRNT1, MRPL3, PSMD8, ALG13, THOC6, TMEM204, UTP14A, PPRC1, HPD, ATP6AP2, TSEN15, CTPS1,
COA6, MRPL14, MMS22L, CLIC3, RNF8, SEC61B, TUSC2, NUCLEOLIN, TMEM258, COPS4, NFYC, SURF2, PFKM, GEMIN4, SAP30BP, VPS35, CUL3, CUL2, CRNKL1, UBE2S, FMC1-LUC7L2, CHCHD4, TTI1, ATP5PB, TOR1AIP1,
TMEM250, TXNL4B, WDR36, DNMT1, RMI2, AASDHPPT, TUBGCP5, RPP40, ARIH1, SRRM1, DPH3, NPAT, CENPI, VHLL, URM1, ARPC2, PNPLA7, GTF2F2, YKT6, MTG1, RBMS2, MIS18A, TMEM167A, TBCD, EFNA4,
ARF4, TOR3A, RXFP4, HNRNPA3, WDR46, CFAP410, GPR137, RAMAC, ARRDC1, ANKRD52, RPL37A, INCENP, DDX52, DBF4, RNF4, AKIRIN2, ARPC3, NDUFB9, RPL35A, RNPC3, STIL, PAXIP1, COX5B, MCPH1, FBXO5,
VPS13D, PSMB6, MRRF, SRCAP, RBMX, ANXA9, RNF113A, INTS2, RAD54L, SHLD2, GPR61, SMC2, OTUD4, GNL3L, ZNF655, MED26, CENPL, RBM19, SACM1L, IQCH, MRPL40, TMEM151A, MZT1, HNRNPH1, LIAS,
PAXBP1, C9orf78, PAFAH1B1, SIGLEC6, DNM2, CCNC, ERCC1, KANSL2, LARP1, LYPLA2, NARS2, ATM, ADCY6, DTYMK, ZCRB1, BLM, HTATSF1, NOL7, SLFNL1, SFSWAP, SNRPF, RBX1, PTTG1, NAA40, CENPH,
ERAL1, ATP5PD, SUPT20H, EPRS1, SNRPD3, MAX, MTHFD1, MRPS23, RPTOR, SLU7, UIMC1, POLRMT, BANP, PRELID3B, ARMH1, MRPL22, MLST8, ZCCHC9, PI4KB, DMRTB1, PRDX4, NUP54, RRP12, CLDN6, PISD,
SPATA31J1, EIF5AL1, BRD3, SARS2, TFDP1, MMGT1, RHOA, SCNM1, DONSON, DPF2, CWC22, EIF5A, RAB13, SLC50A1, RNASEH2A, MLF2, AP2S1, USP10, PRPF31, EIF2B4, DARS1, PSMG2, LIMS1, GON4L, C10orf71,
ADAMTSL4-AS1, AIRIM, COG8, TTC1, DHX38, NCKAP1, STAB1, XPOT, WASF2, OSBP, SMPDL3B, UNCX, SEH1L, GTF3C1, AP1G2, NPDC1, LAMTOR5, WDR3, FDX2, DDX28, PAK1IP1, NEK1, RAB1B, PYROXD1, SP1,
RPS3A, USP14, ZNF830, UXT, ORC1, PA2G4, RBM42, LSM11, NELFCD, MYOZ1, METTL16, RIF1, ELOF1, BRIX1, CD8B, RPN2, PRP4K, OXLD1, SARDH, KIAA2013, NUP98, MED6, CAPN11, ATRIP, RPL13A,
ZNHIT3, NECTIN4, RBM15, GATC, PSMC4, HARS2, NUBP2, VBP1, KIF22, RADX, SOD2, MRPL49, KANSL3, G6PD, PRR25, GFM2, MEX3A, ZWILCH, LSM5, POLA2, ZNF622, C16orf96, EXOC4, NUP37, TRUB2,
ECT2, RAB11FIP3, NOC3L, MFN2, PDZK1, OTOP1, SNRNP70, GEMIN2, TAMM41, RPAP2, FBXO42, WHAMM, GCN1, MRPS6, C10orf105, RNASEK, ABHD11, RIOK1, DRAP1, BAZ1B, GBF1, L3MBTL2, GLS2, RHBG, TSR2,
OXCT2, ESCO2, RPF1, ZC3H3, TROAP, AQP2, ABCF1, TIPIN, CINP, RPE, APOF, ASNS, COX15, ROM1, NKAPD1, B4GALNT1, REXO1, RTF1, PRLH, DNAJA1, TMEM242, CFAP97, DLD, TADA2A, ZNHIT6,
DAXX, PPM1H, MTRF1L, INTS5, COX14, SPRTN, POLR1D, WNT1, ALDH2, CNPY2, PWP1, NUP155, TUBB4B, HUWE1, ATP6V1C1, SOX10, MALSU1, DDX53, ZC3H8, TIMM22, SNAPC2, POLR3K, NDC1, CHERP, ZC3H10,
MED7, SLC25A3, NRDC, ZNF777, TTI2, ATP6V0A2, METTL17, ATP5F1C, ANXA7, TUBGCP2, NRDE2, NUP43, CLASRP, SLC35A1, NSMCE2, BRCA2, RNF20, MAP3K11, RPS27, PMEL, TRAPPC8, UBL5, C12orf71, NONO, SUDS3,
MAN1B1, MRPL54, SRP54, SDHC, MRPS28, WNK1, DRG1, TAF9B, VENTX, PHF2, DPH1, MRPS10, FANCM, POLA1, ILK, CELA1, KMT5A, TOMM40, HIGD2A, PTGDS, SCAF1, RPL7A, SEC13, AQP6, RHOQ,
NAB2, PGD, MDN1, CPOX, SAP130, HMGCS1, RNASEH1, MRPL27, TXN2, MRPL55, MBTD1, DIMT1, MAD1L1, NUP62, ZSCAN10, SMARCA5, ISCA2, TMCO6, HIP1R, NXPH4, MRPS7, COX20, EIF1, PIP5K1A, ZKSCAN5,
MYBBP1A, MRPL17, STAT6, IQGAP3, COL5A1, MINDY1, SRP68, RIN1, SYT15, WDR62, LETM1, PPP1R15B, OPA1, UBA2, KIFBP, DNAJC9, HORMAD1, CAND1, CD69, NRL, COPZ1, ZMYND19, MRPL43, BTAF1, SNAPC3,
PNKP, HCAR1, YIPF2, MRPL42, PDCD7, MRPS18C, NGRN, EIF4E2, VDAC2, ISCA1, RPL9, SNRPE, ZBTB2, ATP6V1H, RPL15, HEXIM1, THOC1, MAD2L1, SRFBP1, SMC6, CTU1, ADAM15, C1orf56, HCFC1R1, SFR1,
KCNH3, ARX, FBXW5, INO80B, MTRFR, BRD4, DDX27, KCNA6, PEX39, DIDO1, SLC9A3, KCMF1, VRK1, POLR1H, BRI3, UQCRC2, NR2C2AP, CHD4, NDUFAF3, MRPS31, HSPB7, DND1, CHMP6, KCNK16, ASPSCR1,
STARD7, FAM3C, DNAJA4, UBE2Q1, BAG6, SSR2, HAPLN2, KRI1, GFM1, GPKOW, FAM89B, PI4KA, EMC7, ISCU, TSLIG3B, CHMP4B, GLIS2, NAPA, PLEKHD1, POLR3D, RSRC2, NOTUM, MBD3, EAF1, DNAJB12,
NUP160, UBQLN4, DCAF7, TOP1, SURF6, MRPS30, SENP6, DEPDC1, MUC1, C19orf53, METTL14, BRCA1, MYO1H, E4F1, GMPS, CAP1, CAPRIN1, NOPCHAP1, COPB1, MCM7, ATF7, NDE1, MED24, INTS13, PIK3C3,
KANSL1, SPDL1, CCDC47, TRA2B, FSCN2, TAF1A, SREK1IP1, CXXC1, ARF3, MIS12, PABPC1, ATP5MK, TRAF7, PLA2G12A, RBFA, NELFE, SRPRA, NFS1, TOMM20, RTTN, TIMM29, LIMA1, LRRC73, BCS1L, WDTC1,
CHMP7, CCDC17, USP7, ZNF384, SYF2, GTF2H1, QSOX2, SOAT2, TXN, TAF2, HPS6, FKBPL, CNOT1, ZBTB45, GAR1, UQCRB, RHEB, SCFD1, RARS1, RHNO1, FAAP20, TNS2, LAMTOR4, BZW1, ATN1,
COX6A1P2, NAF1, ADAT2, ITGAV, WDR4, RNF208, ITGB1, SEMA3G, UBAP1, POLR2I, MED17, NOTCH2NLA, CWC25, INHBC, NES, FRAT1, AGPAT2, TAF1B, SHE, NSF, PPIE, S100A14, ARGLU1, DBH, CD63,
SAT1, DNTTIP1, TNPO3, CSPG4, PTCH1, DUSP13B, RBBP8, TFAP4, TMED2, TPSD1, SGMS1, RANBP9, GTF3C4, MCM3, EGFL7, POLR3E, CELSR3, MTCH1, PCNP, AGAP2, ARF1, GZMM, CELF5, ZMAT5, MPP3,
HIGD2B, TOR4A, CDK2AP1, HSP90AB1, TRIM64B, LIPT1, C10orf53, IMPDH2, CZIB, BCAS2, PTX4, INAFM1, KLF16, REV3L, TUBA1C, FIG4, OTP, BIRC6, GPATCH8, HCN3, FANCG, FANCE, COX17, GATB, COQ4,
RTF2, FOXM1, FBP1, PRR12, NAPG, UNC45A, HAGH, SASS6, HES3, HSPA8, HSP90B1, USP48, MYG1, MOB4, GART, DPPA3, USP8, STT3A, MTIF2, DNM1L, CWF19L2, CHMP1A, DNA2, MSL3, NMT1,
DDX5, POLR2K, PPM1J, MRPL18, SLBP, JUN, KPNA6, INTS1, HECTD1, ALG14, DNAJC8, RPL41, MRPS26, NSMCE4A, NDUFA11, BARD1, TRMT10C, CXorf58, CAMSAP1, CSNK1A1, YAE1, RAD51C, RPAP3, NUDT4, ATP6V1G1,
EME2, ESPN, MMP25, LRPPRC, XAB2, ACVR1B, FOSL1, CRAMP1, EXD3, SF3B2, CACNB3, FANCL, NABP2, CRKL, OTUB1, COA3, NOL8, GINS1, MED13L, CARS1, TRIM46, ANAPC13, BICDL2, UBE2H, USP1,
KCNT1, KPNA4, OASL, NOP14, TAMALIN, COX11, MIB1, HOXC10, NPL, DNASE2, INTS15, GPR137C, RXRA, FBXL16, GLTP, NSRP1, RAP1B, OBP2A, HS6ST1, PLEKHG6, PCM1, CACNA1B, TAF5L, SRPRB, LIN54,
ABCA2, ZW10, MARCHF9, PDXDC1, RPRD1A, KCNC4, CCDC12, ZNF76, PDK3, YEATS2, SNIP1, RPS4X, RPS27A, TAF8, UQCC2, FIP1L1, PERM1, MBD6, CCDC62, TPSG1, UBE2K, DLGAP5, KIAA1143, ENY2, PGK1,
SERPINB6, NIFK, PAQR6, TYRO3, DNAJC22, DNAH10, TAGLN2, BRPF1, KAT2A, WFIKKN1, PIH1D1, CHST8, LRCH2, IGFALS, YWHAE, STUB1, HIGD1B, ZNF595, PARP1, MORF4L1, KCNJ9, A2M, MRPS22, RPL39, OR2C1,
UBAC1, TCOF1, PCYT1B, FBXL12, MRPL48, ITGA10, PRSS21, BAK1, TAF6L, DCST2, PRAP1, MEIOB, CTNNBIP1, MYMK, HRNR, TMEM141, ACO2, SSR3, WDR55, POLR1G, KRTCAP2, GRB2, KIF2C, MAP2K7, RHOG,
SARNP, MED21, SCYL1, ALG11, DHX29, CD27, PSMD9, IL12A, PTK2, FXYD6, NDUFAF8, LRRC41, IL3, AQP5, GIPC3, ABCB7, ALK, ARHGDIA, COL1A1, PDZD7, SEMA4A, CYP17A1, NEIL1, A1CF, HOGA1,
CREBBP, RHBDF1, PPWD1, PABPC4, ZNHIT1, NDUFB11, PYCR2, SKP2, POP1, SLC35A2, MYBL2, TTK, FAM149B1, PIP4K2C, PTP4A2, HNRNPF, ADI1, RAPGEF3, RICTOR, ARHGAP42, SLC39A7, PZP, NFE2, STAT5A, SPINDOC
